iocetamic acid-3361
Homo sapiens, Harmonizome dataset CMAP Signatures of Differentially Expressed Genes for Small Molecules

Set type: small molecule perturbation
Association: gene-small molecule associations by differential expression of gene following small molecule perturbation
Measurement: gene expression by microarray

Increased expression (100):
HLCS, KCNQ3, COX10, COL5A2, TGM2, OASL, ZCCHC24, NEUROD4, PCOTH, PIEZO2, KCNS1, TAS2R10, CYP2A6, AHNAK2, TPMT, PADI3, HFE, MATN3, CERS4, SIPA1, KCNMA1, ADAMTS13, OR2F1, TAP2, PIN4,
CHAT, ARID1A, SPRR2B, DNALI1, TRPM2, ZNF639, PER1, CD200, CRMP1, IGFBP5, SOCS3, DUSP6, DPF1, HEXA-AS1, CACNA1I, DLGAP4, FN1, PRLR, BRS3, OR2B6, NPTX2, FGF16, HSF2BP, MED16, FBXO40,
CCR5, EGR1, TAGLN3, EMP3, APOM, AFF1, SHFL, C1QB, TIMP3, HSPA6, CNPY4, ENPP2, TMLHE, ELL, PCDHGA3, SEMA6D, ZNF589, LEFTY2, BST1, FHL1, SPEG, TSPAN9, GLS, LIMD1, IRF2BP1,
SPOCK3, WHRN, MST1R, RASIP1, NR4A1, LOXL2, ITGA9, GLRX, BLTP1, ARPIN, CFAP70, ARHGAP25, ATG3, LGALS4, POMT2, PTK2B, NDOR1, FKRP, SBNO1, MEAK7, CILP, CLEC11A, CCKAR, RAB6B, SFTPB

Decreased expression (97):
IL22 SYNC ZNF701 DGAT1 LARP6 BMP4 ZNF358 CPPED1 SRPX ZNF574 DOC2A UNC93B1 ABHD14A PLEKHF1 BAHCC1 MYO1F DNAJC24 TMEM184C VAX2 FLJ11710 SLC25A23 PIGL QTRT1 PPP2R3B PPP1R3C
KIAA0319L IRF2 GCNT2 CLIP4 CBX8 RNF122 CUL9 PLCD1 HOXC11 CYP4F12 ACTL8 VGF B3GNT4 ALS2CL URB2 ADCY7 KLF3 SPRY2 REV1 SPINK5 ENO3 USB1 ZSWIM1 ZNF324 SCN1B
ETAA1 PACS1 ERMAP NOD1 MAP4K2 NOCT QDPR SPTBN2 FRK MUL1 RAD54L2 LRRC61 GNAZ PLEKHO2 ZNF280D VLDLR RNPEPL1 CUZD1 PLA2G10 LINC03124 GPR19 HIVEP3 AGO3 LPXN BRAF
COQ8B TYRP1 STEEP1 MACF1 TEAD3 XAB2 TGFB1I1 H4C6 SLC68A1 GNG3 PIM2 HOXC5 PLCG2 EEF2KMT LIME1 HOXA4 IRAK4 EHHADH MYOZ3 ZNF580 CACNA1H PITX2
